Fluvoxamine (maleate)_NCI-H460
Homo sapiens, Harmonizome dataset Tahoe Therapeutics Tahoe 100M Perturbation Atlas

Fluvoxamine (maleate) perturbation in NCI-H460 cell line (Tahoe Therapeutics)

Set type: drug perturbation
Association: gene-drug perturbation associations by differential expression of gene following drug perturbation
Measurement: gene expression by RNA-seq

Increased expression (100):
PM20D1, HSP90AA1, SMOC1, HERC4, COL8A1, FMNL2, RPS12, PDLIM5, RPS3, RPL37A, ATP2B1, CD55, KYNU, PITPNC1, FTH1, SMAD2, ZSWIM6, RPL26, RPL12, GRAMD1B, ADARB2, SH3KBP1, RPL9, PDE10A, AKAP13,
INTS6, RPL31, DST, RPS17, PCBP2, VIM, NPM1, CREB3L2, CTIF, SRRM2, RPS19, SPTBN1, MAP7, EEF2, RPS8, PTMA, RACK1, IRS2, TGFBR1, RPS2, SFTPA2, B2M, TNFAIP3, RPL27, RAB3B,
PRELID2, RPL11, MT2A, BMP6, RPLP2, MCL1, RPL37, RPL35A, RPS14, RPS4X, NR4A2, COL5A2, XYLT1, OXSR1, MYH9, HIVEP2, ITPK1, DNAJC5, NR3C1, MACF1, ENO2, FNDC3A, EXT1, RPL36, BASP1,
PMEPA1, RPS27A, SVIL, OGDH, RPS4Y1, FAT1, HNRNPA1, WWOX, ZMIZ1, MAML3, CHL1, SOX4, NTN4, RPL23, PPP1R15A, RPS27, CHD1, FAM107B, TPI1, RERE, DSCAM, P3H2, RAD51B, RPLP1, INHBA

Decreased expression (100):
EFNA5, GAPDH, NAMPT, FN1, HSPA5, ASPH, TM4SF1, NRCAM, TXNRD1, CXCL8, TFPI2, TRIO, RTN4, MDM2, FNDC3B, CDH11, SEMA3A, PDE3A, PDE4D, RBMS3, PLCB1, ZC3HAV1, SMYD3, HSP90B1, NEK7,
PCBP3, LIMCH1, PABPC1, AGFG1, NCOA7, TGFBI, AGAP1, EPB41L3, SCD, SPAG9, SLC7A11, SLC39A8, PTGR1, PGK1, OSMR, OGA, PTPN12, GNAS, POLR2A, CANX, SOD2, BIRC6, NPAS2, MAP3K2, NALF1,
TFPI, GDA, SERPINB2, TNPO1, ADAMTS6, PDIA3, IGF2BP3, SLC7A2, RASSF8, TAF1D, AKR1C1, ERO1A, PBX1, HSPD1, SRGN, ACTG1, BMERB1, AP3B1, LOC112694756, LPGAT1, VDAC1, GLIS3, NCKAP5, MFF, ENAH,
DIAPH2, BZW1, HIF1A, SCN3A, ADGRB3, SPOCK1, KPNB1, S100A10, ANKRD28, KMT2C, RBM39, MAML2, ANXA2, ELL2, ITGBL1, ARF1, WDR45B, PRKD3, AVL9, TPD52, AKT3, LMAN1, ARID4B, PALLD, USP3
